# BRD-K36909552

Organism: Homo sapiens
Source: Harmonizome dataset LINCS L1000 CMAP Chemical Perturbation Consensus Signatures
Set type: small molecule perturbation
Association: gene-small molecule associations by differential expression of gene following small molecule perturbation
Measurement: gene expression by L1000 assay

Increased expression (112):
DRC8, PAN2, ATG16L1, DIS3, CYSLTR1, FASTKD5, SLC15A2, ANOS1, TMEM212, SIK1, MTCL2, TAP1, LZTS3, PHF1, ZMYM5, SETD6, CEP295, CCDC144A, CYP4B1, TBC1D8, DCUN1D2, HNRNPA3, MT2A, MIS18BP1, PIWIL1,
UTP3, CYP2A13, FAM193A, TRPC6, RAB40A, HHAT, KIF14, UPK3B, SMIM14, ZNF204P, ACOX3, ZNF133, TRPM1, KLHL36, SOX30, TDRD3, ATP6V1B1, RBM12B, RIPK2, PHTF1, ABCD4, TMEM8B, TAS2R10, ACAD10, GTPBP10,
ACOXL, OBSL1, VPS16, DNAI7, ZNF667, DYNC2H1, RTEL1, CEP290, MAGEB1, RBMXL2, KYNU, HSD17B14, ZBED2, DCAF13, MSTN, KMO, DYNC2LI1, PHIP, EGF, CUL7, GNMT, BTN3A3, RCAN3, CRISP2, LAMC2,
MEIS1, ADCY10, ZSWIM8, WASL, AGBL2, CFAP44, ZBTB3, CPLANE1, TJP2, GTF3C3, RPE65, POFUT2, TAF4, ATP11A, ZNF318, L3MBTL1, SMC3, ANO1, RANBP10, SLC23A2, PCGF3, ESF1, ABCC10, RAD21L1, IFT81,
VSIG10, ARHGEF7, SLC75A1, F11R, ZNF254, SCAF4, FGF12, MSR1, BRWD1, SLC44A1, PROZ, GOLGA2P5

Decreased expression (127):
SCRN1, BTG2-DT, PDE4C, TLR4, TNK1, AVPR1B, NPAP1, EEF1A2, CCKAR, AURKB, ZDHHC6, RASAL1, KCNK2, EFR3B, GCK, SPTBN4, CXCR1, EPHB3, PROP1, BPY2, ATP10B, NME1, MPZ, CISH, GAST,
SLC39A2, STAT3, NOS1, CA5A, ARHGEF15, PRR34, RFC2, RPL26, FGF6, SLC22A14, ERCC8, PRRG3, XKR8, MED31, SDHAF1, HEYL, OR52A1, CACNG1, FRMD8, FUT3, TRHR, PKD2L1, SLC6A9, HLA-F-AS1, SRCAP,
PRAMEF11, DAGLA, SYT2, PFKFB4, VKORC1, CDC42, MYOC, SNTA1, CDH7, RGR, GET3, DDX52, GUCY2D, CD3G, CSN3, RPL7, ZSCAN32, VWA7, TTC9, CEACAM4, RGS14, SRSF3, KCNN1, CNP, SLC5A5,
CEP85, GPR12, S1PR1, GTF2H1, NFATC3, PKP3, ACKR2, TAPT1, CHN1, STMN2, PAX7, TBXT, CCT5, PACC1, CHI3L2, TBL1XR1, USH1C, H3-3B, YWHAH-AS1, GJA8, RHOA, ADAM20, GPR52, CRYBB3, COX10,
PDE1B, CDC25B, ACVR2B-AS1, PMFBP1, ARSF, CD248, ASCL3, TFDP3, LINC01260, OR2S2, MAP3K10, RGS3, KANSL3, DAAM2, CCL25, MUC3A, MKNK1, ARHGDIG, CNTFR, FARSA, HNRNPA0, RAB3IL1, PDE7B, GSK3A, EPS8L3,
IREB2, NSF
